# Hl-60 Following Different Compounds GSE124422 6

Organism: Homo sapiens
Source: Enrichr library RNAseq Automatic GEO Signatures Human
Set type: genes differentially expressed between conditions of a GEO RNA-seq study

Up-regulated or higher (250):
ACSL1, ADGRE3, ADGRG5, ADORA2A, ALOX5AP, ANGEL1, APLP2, APOC1, ARHGAP12, ARHGAP4, ARHGAP44, ARHGEF3, ARIH2, ARL8A, ASB2, ASRGL1, ATP13A2, B3GNT8, B4GALT5, BCL2A1, BCL3, BCL7B, BICDL1, BIK, BNIP3P41,
BTG2, C16orf54, CACNA2D4, CARINH, CASP9, CCDC88B, CCL2, CCR1, CCR2, CCR5, CD180, CD1D, CD244, CD300A, CD300LB, CD300LF, CD38, CD55, CDC42EP4, CDKN1A, CEBPB, CEBPE, CFP, CHI3L1, CREG1,
CSF3R, CTSB, CTSZ, CXCL8, CXXC5, CYBB, CYRIA, CYTH1, CYTH4, DBNL, DDIT4, DENND6A, DENND6B, DHRS3, DHRS7B, DNAJB12, DOK2, DRAM1, EFNB2, EHD1, EIF1B, ELF4, ENDOD1, ENHO, ETV6,
FAM117A, FAM171A2, FAM20C, FCRL2, FGR, FLOT1, GABARAPL1, GALM, GAS7, GFI1, GNG2, GPR132, GRK6, GRN, GTF2E2, GTF2IRD2B, HBEGF, HIC1, HNRNPLL, HOXA5, HPCAL1, HPD, HSH2D, ICAM1, ICAM3,
ID1, IER3, IER5, IER5L, IFNAR2, IL10RB, IL31RA, INAVA, IRF1, ITGA5, ITGA6, ITGAX, ITPK1, ITPKB, KANSL3, KAZALD1, KCNC3, KCTD5, KIAA0513, KIF13B, KSR1, LCP2, LFNG, LILRA5, LILRB2,
LRG1, LRRC25, LSP1, LYN, MAFF, MAP3K8, MAPKAPK2, MB, MLXIPL, MYADM, MYBPH, MYO1G, NADK, NAGK, NAPSA, NAPSB, NCF1, NCF1B, NCF1C, NDRG1, NFATC1, NHERF1, NRP2, NTSR1, OGFR,
OLR1, OSGIN1, OSM, P2RX5, P2RY13, PDP2, PDZD7, PGS1, PIK3R5, PKN1, PLAUR, PLCB2, PLEK, PLEKHO1, PMAIP1, POR, PPFIA4, PRAM1, PSAP, PSTPIP2, PTGES, PTP4A3, PTPN6, PTPN7, RAB37,
RAB3D, RAB44, RASSF4, RCSD1, RETREG1, RGS16, RHOBTB3, RHOQ, RMDN2, RNF122, RP11-749H20.3, RUNX2, RUNX3, SAMHD1, SAT1, SCUBE1, SEL1L3, SEMA4B, SEMA6B, SERPINB1, SGSH, SH2B3, SIGLEC16, SIPA1, SLA,
SLC23A2, SLC2A5, SLC2A6, SLC43A2, SLC45A4, SLCO4A1, SMAD3, SMIM3, SMOX, SNN, SNTB1, SOCS1, SOCS3, SOWAHD, SPECC1, SPIB, SQSTM1, SRGN, STX1A, SYT2, TBC1D29P, TBC1D8, TBL2, TIPE1, TLR5,
TMC6, TMEM156, TMEM52B, TNF, TNFAIP2, TNFRSF1B, TNFSF9, TNNI2, TPM3P9, TRIB1, TRIM14, TRIM38, TSPYL2, TTLL4, TYK2, UBAP1, UPB1, VASH1, VASP, VAT1, VPS37D, VSIR, XBP1, ZNF585A, ZNF687

Down-regulated or lower (250):
PWWP2B, POLR1E, FRY, TNFRSF21, ST3GAL4, NOG, PLD6, NIBAN1, AMER1, SATB2, PLCL2, BMP8B, USP36, SPNS2, CDR2, EBF3, BCL2, TLR2, GABRA4, KBTBD6, KCTD15, STC2, AK4, FILIP1L, HOMER1,
GATA2, MACIR, NUFIP1, ARID5B, TBC1D2B, CCDC86, INPP5A, DUSP2, HHEX, TBC1D30, ST6GAL1, JADE2, ZIC2, TSHZ3, PAXIP1, SLC39A14, SIMC1, E2F5, THRA, COLGALT2, SFMBT2, MEX3A, FOSL2, PLEC, MAT2A,
KCNA3, PTCH1, SLC2A1, SACS, NABP1, UTP4, ERLIN1, SLITRK5, CDC42EP3, TFAP4, PER2, PROK2, SERPINB2, JPH1, CCSAP, PALS2, POLR1B, TNFRSF10A, PARP8, CHST2, METTL9, ADGRL2, HEG1, TDRD7, TASL,
NRROS, SLC35F2, RAB3A, PDE4A, MS4A7, WDR3, LGR4, USP31, PDE3B, AMD1, RASAL2, TMOD1, OTULINL, GRAMD1B, RXRA, SDC2, HTR7, XPO5, MYC, DLX1, CNNM1, TEF, AMY1B, GEMIN4, SIDT1,
VDR, SLC8A1, UBIAD1, CHST11, ZBTB9, URB1, IRS1, SIX4, PVR, ADAMTS1, SAP30, GEMIN5, CHML, NEU3, SYNE3, DUSP3, TSKU, DCAF4, SEPTIN5, POLR1G, AEN, TIGD5, TGFBR1, GPR85, SLC19A2,
POGK, GPD1L, ERF, MARS2, CISH, GPR68, BEND3, PPAT, TLE1, ANKRD27, RNF125, WDR43, LARP1, HS3ST3B1, RGS19, MIMS1, DCUN1D4, PALM2AKAP2, ESF1, RTL10, BCL7A, NLN, POLR3G, TMEM201, ENTPD1,
STARD13, SLC7A5, RP5-862P8.2, PNP, NR1D1, SRPK1, KLHL23, HMGN2P6, SPRY4, COA7, TAGAP, PIP4P2, LAMP5, TGFBRAP1, INKA1, HK2, SERPINB8, NAV3, AIRIM, PUS7, SLC7A2, HGF, MAK16, JAG1, PPRC1,
TRIM13, BDNF, GDF11, TNPO2, APBB2, PTGER4, FJX1, WT1, KLHL18, KCNQ3, MYB, TMTC2, JUN, TNFAIP8, CBX6, EHD4, KANK1, TENT5C, CNKSR2, TNRC18, ZNF516, KLHL21, LRFN4, OLIG1, SLC20A1,
ZEB1, POLR1F, DENND1B, NOL6, SHISA2, TXLNG, FLRT2, NBPF19, MICAL2, BCL11A, CCN1, DHX33, RRP1B, EEIG2, PRLR, NLE1, URB2, OLIG2, EMILIN2, KLF16, FOXA1, DLX2, TWIST1, LONRF1, NR2F2,
RP11-958N24.1, DGKE, LPAR5, CD47, DDN, MFSD2A, MTSS2, SOX12, SLC1A3, RHOBTB2, REV3L, HILPDA, MPP3, DTNA, CBX2, BAHCC1, IRS2, RP11-61N20.3, PLCB4, KCNN2, BCOR, TGFB2, PNO1, SLC25A25, CA2

Study: GSE124422
